# RIPOR1

Organism: Homo sapiens
Source: CM4AI KOLF21J CRISPRi Gene Perturbation Atlas, Harmonizome

Up-regulated genes (245):
AMDHD1, UQCC5, AADACL3, AGTR1, ICAM5, WNT9B, CALHM3, UNC5A, ZNF641, DEFB109B, NDUFS8, COL17A1, SLC20A1, ODAPH, NT5DC4, ECEL1, CCN4, AKAP8L, AIFM3, SLC6A3, EGR3, RS1, SLC6A4, MORC1, JCAD,
ATOH8, RGS4, OR13C4, LDHAL6B, RUNX3, SLC35G1, NKX3-1, MAGEC3, CCDC177, EBF2, S1PR1, GALNT6, NPFF, ULBP1, HDGF, KCTD16, GNAT3, CEP89, CGB2, DPRX, PRM1, MOGAT3, CGB7, ATP6V0A2, ZNF766,
MYB, TMEM272, ANKH, TVP23A, RIOK2, PDZD9, UQCC6, FCN3, SBSN, PODNL1, MYH7B, TAF7L, SLFN11, OR13G1, BPIFB1, NADSYN1, ETV6, PYGM, ADCY4, SLCO2B1, KLF2, TEX11, TMEM178A, FFAR4, ITGA10,
TBCE, TMUB1, CNR2, FAM181B, CORO6, FAM131C, OR2D3, CIB3, FCGR3A, VCX, CYP2C19, GUCY2F, ALDH8A1, DHTKD1, ZNF835, LY96, MAMDC4, YTHDF2, NPIPB2, OR2J1, SASH3, DNAH8, DDIT3, GNLY, CEACAM21,
TMEM235, HAPLN2, SNX31, COL15A1, TM4SF5, MAG, PAX7, PCDHGA2, ESPNL, LAIR1, FKBP6, CST4, PCDHA2, SEZ6L, TEX101, CARD9, FATE1, LRP10, RND2, ITIH3, TSPAN16, ETV2, STPG3, SAG, LRRC32,
DNAH12, BPIFC, MAGOHB, GPR21, CTXND2, H2BW1, GAD2, PSD2, FGF9, NDRG1, EMILIN1, MRPL58, IL31RA, IHO1, FIBIN, DUXB, EPHB3, TBX22, EEF1D, ARHGAP9, ELOC, ALOX15, RPL12, TSPEAR, XPNPEP2,
PRSS21, FITM1, PDZRN4, FGB, CEBPG, FOXP3, WDR5, TUBA3D, SCUBE2, THEMIS, WDR93, ASH1L, P2RX2, KCNE4, TIMD4, IL1R2, GREB1, UBE2L5, TEX46, FEM1C, UTS2, HSD17B13, PTGS2, C1orf87, MSC,
CELA2A, CCDC83, LOC122526780, SPATA2, CRX, CEACAM5, ADAD2, ASPG, NPR2, NPIPA7, CRCP, SYT5, OR2B6, NXPE3, ARHGEF15, ZNF93, TMC2, DNER, CERS4, PTGER2, MYOM3, SMPD3, TRHR, PILRA, TMEM191C,
SEPTIN14, HMGN5, INSYN2A, SAMD9, TBPL2, PRDM1, CFAP107, KLHL6, TRIM13, PMP2, GNG8, HNF1A, SEC22A, PRB1, NDP, ADAM7, IL9R, SPDYA, IL12A, OTP, CATIP, PECAM1, PFKFB1, TMEM216, AVP,
C9orf78, CLIC5, CBLN3, WFDC9, OR52A5, SYT15B, CTH, PDE6G, OR7D2, TDRD6, LRRC56, NKX6-1, CAPN3, NHERF4, SLC22A14, METTL21C, P2RY8, ERVW-1, YPEL2, SP6
